Organism: Homo sapiens
Source: Harmonizome dataset LINCS L1000 CMAP Chemical Perturbation Consensus Signatures
Set type: small molecule perturbation
Association: gene-small molecule associations by differential expression of gene following small molecule perturbation
Measurement: gene expression by L1000 assay

Increased expression (270):
LRPAP1, NENF, PYCR1, UBE4A, CSNK2A2, GLRX, GALE, LGALS8, BLCAP, GADD45A, RGS13, ATP1B1, CD8A, RUVBL1, AURKC, TRIM17, FDFT1, NUCB2, RPL23A, RPS18, BECN1, RPL37A, DRAP1, RPL32, CTCF,
HTATSF1, CD8B, NR3C1, RPL41, EEF1A1, SLC11A2, COL2A1, VPS26A, RPS23, EML3, EVL, ACTN2, SCRG1, HOXC4, COL11A2, KIF2C, NBR1, AOPEP, HOXD10, HOXC10, RNF19A, IFNG, RPS4X, RPS10, NOTCH4,
NTSR1, RPL27, STAT4, DAPK2, SYBU, MYBPC3, H2BC5, DYNC1I1, LINC01260, EZH1, BMP6, PPIEL, RPL19, REC8, PDCD4, GNMT, OSGIN1, ACAN, SH2D1A, EEF1AKMT3, CALCOCO1, GGTLC2, SMOX, TSPAN15, PPP1R1A,
CNMD, AAAS, HSP90B2P, PROP1, SLC27A5, CELA3B, PDE4DIP, DEDD, GRAP2, IGHMBP2, RPS24, FGB, BMP1, HOXC11, NIPAL3, ZNF215, MYD88, PDE1B, KIF25, IDS, ADGRG2, SIL1, CFL1, LGI2, RABL6,
LIMD2, RELB, EYA1, DGKD, CHRNA2, TESK2, S100A3, POLR2B, PINLYP, RPL21, RPL9, ITM2A, SSBP3, MEPE, IBSP, RBM4, GORASP2, HOXC13, SH3GL3, CLK3, KLHL27, PLCG2, LIMS2, CYP2D7, NPTN,
H1-2, CD3G, DMRT1, ERMP1, DIRAS3, PYGB, ARID3B, NNAT, HOXA1, ZNF335, CLMN, SNF8, NIT1, YBX1, KCNK5, HNF1A, PGGHG, NUP133, FBRS, BIK, RING1, GLUL, PLCD1, SPEG, MATN4,
HOXC8, DERL1, RBM38, FAU, VAV1, BCL2L1, LILRB3, RPS11, MINDY1, USP3, COLQ, NCAPD2, ADIPOR1, GREB1L, RPL27A, UNC119B, PAPSS1, ITGA10, RGS2, YJU2B, PRAMEF12, RNF11, CELP, TRAT1, TAGLN3,
AMBN, KCNA2, MPP1, ANP32B, CTRL, GIT1, TYK2, CRYBB2, UGGT1, PPP1CC, CCL14, ANKRD36, MTCH2, FKBP2, APH1B, TRIM25, FURIN, EXT2, FAM131B, MAFK, GPM6A, IL3RA, DENND1C, SRPK3, GPR35,
CELA2B, COPS8, MFGE8, RPL7, STK26, RAB27B, TMPRSS6, ZNF408, INSL4, RABGGTA, SZT2, PTPN11, CRLF1, SEPTIN4, ARHGAP1, ATG13, ULK1, CST3, POP4, PSMB5, CDC37, OR10H1, TRPV4, PRF1, RAE1,
FKBP4, PTBP3, TTC4, TPD52L1, RND2, ANK1, SOD2, MLEC, MAP1A, GCGR, ULBP2, DPP6, TNFSF8, NKX2-5, KCNJ8, UBE2C, ARSD, OPLAH, TRANK1, H1-6, DLX4, ZNF415, MED12, MATN1, ATP8B2,
MTFR1, SND1, DNAAF11, CAMK2B, BIRC7, TRIM46, RPS9, TESPA1, NRDC, EPN1, SDK2, PRRX2, SLC1A1, HSPB7, TMC5, HOXC5, PLPPR2, PLEKHA6, GRIK4, PEX5

Decreased expression (258):
VDAC1, SNRPF, ATF5, CD320, SCAND1, EPHB4, MSH6, RNPS1, KCNK3, TYRP1, FBLN5, DAB2, MGST2, MYEF2, ZBTB24, ZEB1, SPRY2, CNDP2, DDIT3, PKIG, IVL, PLAT, SF3A3, GUCY2F, FSTL1,
CDC45, SERPINB4, SFN, SLC75A1, PTK2, TEX41, CNTN5, MFAP4, C1QB, FOXF1, CANT1, HSD3B2, PAPOLG, SPINK5, MLANA, CHGA, AKT3, NLGN1, SPARCL1, ACKR4, TRPA1, NELL1, PFN1, HHEX, TRPM1,
NIPSNAP3B, CYP19A1, TPK1, FOXF2, C1S, JRKL, NALF1, ECM1, AKR7A2, ARMC9, HPSE2, FBXO4, PER3, ZNF154, RPS27A, TTC28, PTH2R, KRTAP2-4, ICE1, ENTPD1, CEP83, HELLS, HSD17B11, ANXA6, LRRC17,
VIM, WNT5A, TMEM268, PI3, CCNA2, RACK1, PTRH2, NOL10, KIAA0408, TUBB6, CD86, PTGER4, SHOX2, RRAD, CDH2, NPVF, MTRR, ZMYM4, FMO1, GM2A, ZNF23, WFDC1, CD302, LPCAT1, A2M,
DALRD3, ADAM23, C2CD5, TGFB1I1, TRHDE, TRIO, CA1, CIAPIN1, C1QA, MMP1, PHF24, KHDRBS3, F2RL2, PUS7, AMD1, NRTN, DIO2, MC2R, TPI1, GCFC2, CXCR2, LRCH3, SUB1, FGL2, PNMA2,
PPRC1, TNFSF4, RIMS2, SUPT3H, GNG11, FBN2, ICAM3, CAND1, LARP4B, SLC5A12, HEPH, RND3, SRBD1, NUP107, PGLS, LATS1, MMP2, PPM1E, TOX, GOLPH3L, MNDA, LUZP4, KCNK12, RAB11A, EIF2S1,
SLC25A24, PDE12, C1R, URB1, ABCC6, STUB1, LY6D, MDH1, PTEN, PIGR, ACKR3, SLCO4C1, EMID1, KRT1, CD63, ZNF512B, KIAA1549L, WDCP, NR2F6, DNAJC28, TLL1, SKP2, C1orf54, OR2B2, NANOG,
CCDC91, HLA-DRB6, SOWAHC, GAGE1, KCNK13, KIF16B, SNX24, CSRP1, IGF2BP2, ZCCHC2, GPR85, RHCG, ASB13, SLC5A4, C1orf21, CXCR4, RAP2B, THNSL1, ENTREP2, ALPL, AKR1B10, IL33R, SPRR1B, ZWINT, UNG,
TNFSF13B, PAX4, LUM, PCDH17, LDB2, BAG5, KRT84, SLC45A2, IGFBP5, ARHGAP24, SPRR2B, CERS6, TUBA1A, GRM6, METTL8, BPTF, TNIP2, ITGA2, IGFBP4, ST8SIA3, SHLD2, SP110, VAMP8, MLH3, TMEM260,
HLA-DRA, PRKG1, SERPINB1, ERAP2, PRKD3, PLEKHA5, TRPV5, DACT1, MMP12, CEP15, MAP4K3, LAMA2, TRPC6, CDH9, IRAK3, ZNF271P, HRH4, LPAR6, NOL11, TGFBRAP1, UTP20, SYNJ2BP, GEMIN6, GPR20, H3-4,
CRTAP, RAB8A, AMOT, DEFA5, H4C1, SFMBT1, FAM193A, PAGE1

Gene set: BRD-K61753872
